Citalopram (hydrobromide)_RPMI-7951
Homo sapiens, Harmonizome dataset Tahoe Therapeutics Tahoe 100M Perturbation Atlas

Citalopram (hydrobromide) perturbation in RPMI-7951 cell line (Tahoe Therapeutics)

Set type: drug perturbation
Association: gene-drug perturbation associations by differential expression of gene following drug perturbation
Measurement: gene expression by RNA-seq

Increased expression (100):
- STC1 (stanniocalcin 1)
- VIM (vimentin)
- NDRG1 (N-myc downstream regulated 1)
- GOLGA4 (golgin A4)
- KMT2E (lysine methyltransferase 2E (inactive))
- ITGB1 (integrin subunit beta 1)
- CENPF (centromere protein F)
- AFAP1 (actin filament associated protein 1)
- DSCAM (DS cell adhesion molecule)
- DCBLD2 (discoidin, CUB and LCCL domain containing 2)
- GAPDH (glyceraldehyde-3-phosphate dehydrogenase)
- ZNF292 (zinc finger protein 292)
- WWTR1 (WW domain containing transcription regulator 1)
- PGK1 (phosphoglycerate kinase 1)
- PTPN14 (protein tyrosine phosphatase non-receptor type 14)
- MKI67 (marker of proliferation Ki-67)
- ITCH (itchy E3 ubiquitin protein ligase)
- SNAP25 (synaptosome associated protein 25)
- MYH9 (myosin heavy chain 9)
- MCTP2 (multiple C2 and transmembrane domain containing 2)
- UBA6 (ubiquitin like modifier activating enzyme 6)
- LOC112694756 (uncharaterized LOC112694756)
- CD44 (CD44 molecule (IN blood group))
- ZNF148 (zinc finger protein 148)
- AKAP9 (A-kinase anchoring protein 9)
- MINDY2 (MINDY lysine 48 deubiquitinase 2)
- RB1CC1 (RB1 inducible coiled-coil 1)
- NF1 (neurofibromin 1)
- FKBP1A (FKBP prolyl isomerase 1A)
- WDPCP (WD repeat containing planar cell polarity effector)
- TOP2A (DNA topoisomerase II alpha)
- WAC (WW domain containing adaptor with coiled-coil)
- HIF1A (hypoxia inducible factor 1 subunit alpha)
- RLIM (ring finger protein, LIM domain interacting)
- EYA1 (EYA transcriptional coactivator and phosphatase 1)
- ACTN4 (actinin alpha 4)
- ESYT2 (extended synaptotagmin 2)
- DIAPH3 (diaphanous related formin 3)
- ANKRD28 (ankyrin repeat domain 28)
- BIRC6 (baculoviral IAP repeat containing 6)
- DOCK5 (dedicator of cytokinesis 5)
- DLG1 (discs large MAGUK scaffold protein 1)
- BRWD3 (bromodomain and WD repeat domain containing 3)
- CENPE (centromere protein E)
- RBPJ (recombination signal binding protein for immunoglobulin kappa J region)
- GSK3B (glycogen synthase kinase 3 beta)
- NRIP1 (nuclear receptor interacting protein 1)
- ATP2B1 (ATPase plasma membrane Ca2+ transporting 1)
- KLF7 (KLF transcription factor 7)
- SMC4 (structural maintenance of chromosomes 4)
- NUP58 (nucleoporin 58)
- HUWE1 (HECT, UBA and WWE domain containing E3 ubiquitin protein ligase 1)
- UPF2 (UPF2 regulator of nonsense mediated mRNA decay)
- CDCP1 (CUB domain containing protein 1)
- RAB6A (RAB6A, member RAS oncogene family)
- XPO1 (exportin 1)
- ZFC3H1 (zinc finger C3H1-type containing)
- FLNB (filamin B)
- SPRED1 (sprouty related EVH1 domain containing 1)
- NGLY1 (N-glycanase 1)
- OGA (O-GlcNAcase)
- CHSY1 (chondroitin sulfate synthase 1)
- IGFN1 (immunoglobulin like and fibronectin type III domain containing 1)
- RNF145 (ring finger protein 145)
- ITGA3 (integrin subunit alpha 3)
- AVL9 (AVL9 cell migration associated)
- EEF2 (eukaryotic translation elongation factor 2)
- KDM3A (lysine demethylase 3A)
- TMF1 (TATA element modulatory factor 1)
- COPA (coat protein complex I subunit alpha)
- COG5 (component of oligomeric golgi complex 5)
- PABPC1 (poly(A) binding protein cytoplasmic 1)
- HM13 (histocompatibility minor 13)
- CKAP2 (cytoskeleton associated protein 2)
- SRP54 (signal recognition particle 54)
- IGF2BP3 (insulin like growth factor 2 mRNA binding protein 3)
- TPX2 (TPX2 microtubule nucleation factor)
- OSMR (oncostatin M receptor)
- SRRM2 (serine/arginine repetitive matrix 2)
- TFG (trafficking from ER to golgi regulator)
- NR3C1 (nuclear receptor subfamily 3 group C member 1)
- LRRFIP1 (LRR binding FLII interacting protein 1)
- ATP13A3 (ATPase 13A3)
- LRRFIP2 (LRR binding FLII interacting protein 2)
- ECT2 (epithelial cell transforming 2)
- GPSM2 (G protein signaling modulator 2)
- ASPM (assembly factor for spindle microtubules)
- KIF4A (kinesin family member 4A)
- MEF2A (myocyte enhancer factor 2A)
- YEATS2 (YEATS domain containing 2)
- ANKRD17 (ankyrin repeat domain 17)
- TPD52 (tumor protein D52)
- LCORL (ligand dependent nuclear receptor corepressor like)
- CSNK1A1 (casein kinase 1 alpha 1)
- PRKRIP1 (PRKR interacting protein 1)
- USP9X (ubiquitin specific peptidase 9 X-linked)
- UBR5 (ubiquitin protein ligase E3 component n-recognin 5)
- CDK19 (cyclin dependent kinase 19)
- PJA2 (praja ring finger ubiquitin ligase 2)
- PHC2 (polyhomeotic homolog 2)

Decreased expression (100):
SERPINE1, CDH13, COL1A1, CXCL8, HLA-B, AKAP12, COL6A2, COL6A1, ABL2, SPARC, TGFBI, PTPRG, SP100, ITPR1, EGR1, FHIT, HSP90B1, COL1A2, MT2A, HSPA5, ZBTB38, MAGI2, TIMP3, PLOD2, PARP14,
GLIS3, IER3, TMSB10, UBE2E2, SLIT2, HDAC9, FN1, IL1B, TNS3, CADM1, AGAP1, TENT5A, NAV1, COL5A1, APCDD1L, RND3, RAB7A, LPP, ADAMTS6, RAI14, IRAK3, IMMP2L, AHNAK, HLA-A, ZMYND8,
ZC3HAV1, ZFP36L1, ASAP1, FRMD4A, EGFR, SH3RF3, JUN, SOD2, ROBO1, ANXA2, EIF4G3, PDIA3, SCD, DIP2C, HMGA2, INHBA, MAML2, GRB10, TGFB1, ZEB1, MCL1, COL4A1, MTSS1, ZSWIM6, CA12,
TBC1D8, SQSTM1, TMEM178B, ZHX2, MARCKS, PSD3, LOXL2, RALY, INTS6, RIGI, HSP90AA1, SLC24A3, EML5, RSAD2, TNNC1, COL7A1, ITGA5, TWIST2, CACNA1C, NFKBIZ, ADM, SPOCK1, SAMD9, CUX1, FBXO32
